Silenced gene: TRIM68
Species: Homo sapiens
Database: CM4AI KOLF21J CRISPRi Gene Perturbation Atlas, Harmonizome

Up-regulated genes (242):
ACADL, ACR, ACTMAP, ALOX15, ALOX15B, AMBP, AMD1, ANAPC10, ANKRD1, APBB3, ARF5, ARRDC4, ARSI, ART3, ASB5, ASCL3, ASXL1, ATP5MG, ATP6V0D1, AWAT2, BCL2L15, BRDT, BTBD16, C13orf46, C1QTNF9,
C2CD4A, C3orf22, C5orf52, C9orf152, CAPS, CARD14, CBY3, CCDC166, CCDC27, CCL27, CD226, CD8B, CEPT1, CFAP74, CGB1, CHRD, CHRNA1, CHRNB2, CLCA1, CLEC2A, CLEC2D, CNPY2, COX7B, COX7C, CROCC2,
CRYBB2, CRYGN, CTAGE1, CTF1, CXCL16, CYBRD1, CYP27B1, CYP2C19, DAAM1, DAPL1, DHRS11, DNAAF1, DNAH8, DNAJC19, DNAJC5G, DUSP10, EBF2, EBLN1, EDN3, EPN3, ERICH6B, ESR1, F5, F8A1, FAAH2,
FAM131C, FAM167A, FAM193B, FCER1G, FGD2, FGF4, FIBIN, FLT3LG, FMR1NB, FNDC8, FZD9, GABRB1, GABRR2, GBA3, GGT5, GLIPR1L2, GNGT2, GOLGA8K, GPR149, GPRASP3, GRAP, GSTCD, H4C14, HAPSTR2, HHIPL2,
HIGD1A, HNRNPM, HP1BP3, HRK, HSF4, IGFBP5, IL9R, IMPG1, INTS14, IQCC, IRAG2, ITGA4, ITGAM, ITIH6, KCNF1, KCNH3, KCNJ15, KHDC1L, KIFC3, KLF11, KLK2, KRT222, LBP, LCNL1, LRRC66,
LRRTM2, LTB4R2, LTF, LY96, LYRM7, MAB21L1, MAEL, MARCKS, MARCOL, MCCD1, MICAL1, MPIG6B, MRPL44, MS4A4E, MUC17, MUC19, MYCT1, NARF, NDUFA12, NDUFAF4, NISCH, NOL3, NOL9, NPM3, NTN5,
NTSR1, NUTM2F, OPRL1, OR13H1, OR14A2, OR2A5, OR2AG1, OR4D1, OR8D4, PARN, PARP10, PATE1, PCDHA6, PCDHB1, PCDHGA6, PCDHGA7, PCOLCE, PDZD9, PENK, PGAM4, PIP, PIRT, PKD2L1, PLA2G12B, PLAC8L1,
PLCD4, PNMA8B, POU2AF1, PTBP1, PTS, RAB8A, RASGRP3, RBP4, RNASE11, RNF5, RPL36A, RPL41, RPS26, RSPH10B, RUNDC3B, SCARA5, SCIN, SCPPPQ1, SELP, SERPINB10, SERPINB11, SFTPB, SHC4, SLC11A1, SLC12A3,
SLC4A1, SMIM17, SMKR1, SMYD3, SOX14, SPAAR, SPAG8, SPATA32, SSBP4, SSMEM1, STAB2, SULT2A1, SYK, TCAP, TECRL, TFPI, TGM4, THBD, THEM5, THYN1, TLDC2, TMEM139, TMEM225B, TMEM229A, TNFRSF19,
TP53AIP1, TSLP, UBE2L5, UIMC1, UQCRC2, USP14, USP26, VCX3B, WFDC6, ZAP70, ZCCHC18, ZEB2, ZFR, ZIC4, ZNF334, ZNF556, ZNF843
